Organism: Homo sapiens
Source: Enrichr library Old CMAP
Set type: genes differentially expressed after treatment with a drug or compound
Resource: http://www.broadinstitute.org/cmap/

Up-regulated or higher (100):
- SEPTIN9
- AAGAB (alpha and gamma adaptin binding protein)
- ALDH4A1 (aldehyde dehydrogenase 4 family member A1)
- ANGPTL2 (angiopoietin like 2)
- ARTN (artemin)
- ASAP3 (ArfGAP with SH3 domain, ankyrin repeat and PH domain 3)
- BLVRA (biliverdin reductase A)
- C22orf46P (chromosome 22 open reading frame 46, pseudogene)
- CACNA1I (calcium voltage-gated channel subunit alpha1 I)
- CBL (Cbl proto-oncogene)
- CD1A (CD1a molecule)
- CDC42BPA (CDC42 binding protein kinase alpha)
- CDKN2D (cyclin dependent kinase inhibitor 2D)
- CHAC1 (ChaC glutathione specific gamma-glutamylcyclotransferase 1)
- CHST4 (carbohydrate sulfotransferase 4)
- COBLL1 (cordon-bleu WH2 repeat protein like 1)
- COL1A1 (collagen type I alpha 1 chain)
- CORO7 (coronin 7)
- CPLX2 (complexin 2)
- CRMP1 (collapsin response mediator protein 1)
- CTSZ (cathepsin Z)
- DCAF15 (DDB1 and CUL4 associated factor 15)
- DDR1-DT (DDR1 divergent transcript)
- DDX39B (DExD-box helicase 39B)
- DEPDC5 (DEP domain containing 5, GATOR1 subcomplex subunit)
- DIO2 (iodothyronine deiodinase 2)
- DNAI2 (dynein axonemal intermediate chain 2)
- EMC1 (ER membrane protein complex subunit 1)
- EPHB2 (EPH receptor B2)
- FCER1A (Fc epsilon receptor Ia)
- FGFR1 (fibroblast growth factor receptor 1)
- GADD45GIP1 (GADD45G interacting protein 1)
- GEMIN7 (gem nuclear organelle associated protein 7)
- GRIK5 (glutamate ionotropic receptor kainate type subunit 5)
- GSPT1 (G1 to S phase transition 1)
- HBB (hemoglobin subunit beta)
- IGFBP6 (insulin like growth factor binding protein 6)
- IGL (immunoglobulin lambda locus)
- INTS7 (integrator complex subunit 7)
- ITPR1 (inositol 1,4,5-trisphosphate receptor type 1)
- JPT2 (Jupiter microtubule associated homolog 2)
- KANSL1L (KAT8 regulatory NSL complex subunit 1 like)
- KCNH2 (potassium voltage-gated channel subfamily H member 2)
- KHSRP (KH-type splicing regulatory protein)
- KIT (KIT proto-oncogene, receptor tyrosine kinase)
- LINC03124 (long independently transcribed non-coding RNA 3124)
- MAP3K1 (mitogen-activated protein kinase kinase kinase 1)
- MBD1 (methyl-CpG binding domain protein 1)
- METTL5 (methyltransferase 5, N6-adenosine)
- MID1 (midline 1)
- MINDY2 (MINDY lysine 48 deubiquitinase 2)
- MST1L (macrophage stimulating 1 like (pseudogene))
- NCALD (neurocalcin delta)
- NCAPH2 (non-SMC condensin II complex subunit H2)
- NFKBIB (NFKB inhibitor beta)
- NOTCH4 (notch receptor 4)
- NR3C1 (nuclear receptor subfamily 3 group C member 1)
- OGA (O-GlcNAcase)
- PADI1 (peptidyl arginine deiminase 1)
- PCDH12 (protocadherin 12)
- PCNX2 (pecanex 2)
- PEX16 (peroxisomal biogenesis factor 16)
- PIN4 (peptidylprolyl cis/trans isomerase, NIMA-interacting 4)
- PLK3 (polo like kinase 3)
- PMS2P2 (PMS1 homolog 2, mismatch repair system component pseudogene 2)
- PRB4 (proline rich protein BstNI subfamily 4)
- PSD4 (pleckstrin and Sec7 domain containing 4)
- RAB11B (RAB11B, member RAS oncogene family)
- RAB6B (RAB6B, member RAS oncogene family)
- RABEP2 (rabaptin, RAB GTPase binding effector protein 2)
- RNF19B (ring finger protein 19B)
- RPS14 (ribosomal protein S14)
- RTEL1 (regulator of telomere elongation helicase 1)
- SCN4A (sodium voltage-gated channel alpha subunit 4)
- SERPINA6 (serpin family A member 6)
- SGSM2 (small G protein signaling modulator 2)
- SLC12A8 (solute carrier family 12 member 8)
- SLC48A1 (solute carrier family 48 member 1)
- SLC4A4 (solute carrier family 4 member 4)
- SOS2 (SOS Ras/Rho guanine nucleotide exchange factor 2)
- SPART (spartin)
- STK11 (serine/threonine kinase 11)
- STK17A (serine/threonine kinase 17a)
- TFPI (tissue factor pathway inhibitor)
- TGFBR1 (transforming growth factor beta receptor 1)
- THBD (thrombomodulin)
- TJAP1 (tight junction associated protein 1)
- TM2D1 (TM2 domain containing 1)
- TMOD1 (tropomodulin 1)
- TRIM29 (tripartite motif containing 29)
- TRIM36 (tripartite motif containing 36)
- TUBB4A (tubulin beta 4A class IVa)
- VAMP2 (vesicle associated membrane protein 2)
- VCAM1 (vascular cell adhesion molecule 1)
- VCAN (versican)
- YIF1B (Yip1 interacting factor homolog B, membrane trafficking protein)
- YIPF4 (Yip1 domain family member 4)
- ZNF771 (zinc finger protein 771)
- ZNF821 (zinc finger protein 821)
- ZSCAN32 (zinc finger and SCAN domain containing 32)

Down-regulated or lower (100):
- PIGH (phosphatidylinositol glycan anchor biosynthesis class H)
- KPTN (kaptin, actin binding protein)
- VEGFB (vascular endothelial growth factor B)
- THRAP3 (thyroid hormone receptor associated protein 3)
- PLCXD1 (phosphatidylinositol specific phospholipase C X domain containing 1)
- KLHL26 (kelch like family member 26)
- DHRS11 (dehydrogenase/reductase 11)
- MORC3 (MORC family CW-type zinc finger 3)
- MAGEF1 (MAGE family member F1)
- AHR (aryl hydrocarbon receptor)
- ERO1A (endoplasmic reticulum oxidoreductase 1 alpha)
- SLC35C1 (solute carrier family 35 member C1)
- ENTPD5 (ectonucleoside triphosphate diphosphohydrolase 5)
- ABHD18 (abhydrolase domain containing 18)
- ARHGEF26 (Rho guanine nucleotide exchange factor 26)
- MAP1S (microtubule associated protein 1S)
- CCDC91 (coiled-coil domain containing 91)
- TTC17 (tetratricopeptide repeat domain 17)
- MANEA (mannosidase endo-alpha)
- CRIPT (CXXC repeat containing interactor of PDZ3 domain)
- WLS (Wnt ligand secretion mediator)
- GABRB2 (gamma-aminobutyric acid type A receptor subunit beta2)
- ZFP30 (ZFP30 zinc finger protein)
- CUEDC1 (CUE domain containing 1)
- LIN7A (lin-7 cell polarity scaffold A)
- CDK3 (cyclin dependent kinase 3)
- HS1BP3 (HCLS1 binding protein 3)
- CST6 (cystatin E/M)
- IFT70A (intraflagellar transport 70A)
- SNHG3 (small nucleolar RNA host gene 3)
- BAGE (B melanoma antigen)
- ZNF280D (zinc finger protein 280D)
- PLEKHA6 (pleckstrin homology domain containing A6)
- H2AC13 (H2A clustered histone 13)
- SNX16 (sorting nexin 16)
- SEZ6L2 (seizure related 6 homolog like 2)
- SNAPC2 (small nuclear RNA activating complex polypeptide 2)
- PHC1 (polyhomeotic homolog 1)
- PLA2G15 (phospholipase A2 group XV)
- DGAT1 (diacylglycerol O-acyltransferase 1)
- CHML (CHM like Rab escort protein)
- CNGB3 (cyclic nucleotide gated channel subunit beta 3)
- RPAP1 (RNA polymerase II associated protein 1)
- FUZ (fuzzy planar cell polarity protein)
- PALS2 (protein associated with LIN7 2, MAGUK p55 family member)
- ZBED1 (zinc finger BED-type containing 1)
- C5 (complement C5)
- ZNF710 (zinc finger protein 710)
- RFTN1 (raftlin, lipid raft linker 1)
- AP1G2 (adaptor related protein complex 1 subunit gamma 2)
- SLC27A6 (solute carrier family 27 member 6)
- PTPN13 (protein tyrosine phosphatase non-receptor type 13)
- FLVCR2 (FLVCR choline and putative heme transporter 2)
- PYCR3 (pyrroline-5-carboxylate reductase 3)
- ZNF34 (zinc finger protein 34)
- TIPRL (TOR signaling pathway regulator)
- XAB2 (XPA binding protein 2)
- LOC390998
- NPFFR1 (neuropeptide FF receptor 1)
- PRSS16 (serine protease 16)
- C14orf132 (chromosome 14 open reading frame 132)
- DGCR11 (DiGeorge syndrome critical region gene 11)
- RGL2 (ral guanine nucleotide dissociation stimulator like 2)
- IL17RA (interleukin 17 receptor A)
- RAB8B (RAB8B, member RAS oncogene family)
- CTC1 (CST telomere replication complex component 1)
- BMP4 (bone morphogenetic protein 4)
- RNF31 (ring finger protein 31)
- CRIM1 (cysteine rich transmembrane BMP regulator 1)
- ANXA1 (annexin A1)
- WWC2 (WW and C2 domain containing 2)
- ZNF669 (zinc finger protein 669)
- SCUBE2 (signal peptide, CUB domain and EGF like domain containing 2)
- ABLIM3 (actin binding LIM protein family member 3)
- RAB3IL1 (RAB3A interacting protein like 1)
- GPR87 (G protein-coupled receptor 87)
- SP1 (Sp1 transcription factor)
- USP19 (ubiquitin specific peptidase 19)
- TTC33 (tetratricopeptide repeat domain 33)
- ZNF226 (zinc finger protein 226)
- ZSCAN9 (zinc finger and SCAN domain containing 9)
- ZNF675 (zinc finger protein 675)
- ALOX12P2 (arachidonate 12-lipoxygenase pseudogene 2)
- TRAPPC13 (trafficking protein particle complex subunit 13)
- VGF (VGF nerve growth factor inducible)
- NKX3-2 (NK3 homeobox 2)
- HIRA (histone cell cycle regulator)
- MNT (MAX network transcriptional repressor)
- ZNF442 (zinc finger protein 442)
- NFE2L3 (NFE2 like bZIP transcription factor 3)
- FLJ22184
- TRAIP (TRAF interacting protein)
- TRMT2A (tRNA methyltransferase 2A)
- VARS1 (valyl-tRNA synthetase 1)
- ATP8B2 (ATPase phospholipid transporting 8B2)
- SSBP3 (single stranded DNA binding protein 3)
- ZNF562 (zinc finger protein 562)
- BEX4 (brain expressed X-linked 4)
- BCL9 (BCL9 transcription coactivator)
- USP36 (ubiquitin specific peptidase 36)

Set: hexamethonium bromide-1482
